Organism: Homo sapiens
Source: Enrichr library LINCS L1000 Chem Pert Consensus Sigs
Set type: genes differentially expressed after treatment with a drug or compound
Resource: https://maayanlab.cloud/sigcom-lincs/#/Download

Up-regulated or higher (245):
AMDHD2 MYO5C NEK7 DPYSL2 CANT1 PXMP4 IFIT1 PRKCB CEACAM6 HAT1 ZNF107 ABCA2 ALDH5A1 PTP4A3 TMC5 TMEM267 KCTD12 HOXC4 CNIH1 MSMB FGB DSP KDM6A MDK SDHAF3
NPEPL1 MUC16 CDKN3 RAMP1 PTPRU ALCAM HSPA8 ELOVL2 SPARC IFI44L ARHGAP29 STK39 PTPRN2 USP18 ATP5MC3 FGA CFB FMOD OPLAH PAX5 CLDN4 CCNB1 RFX5 FAM111A IFIT5
POSTN DNTT CHODL IFI44 ETV5 RET RNF141 APOD OAS2 CCND2 OAS1 NR2F2 PPP1R13B EGFL6 CCNB1IP1 LPCAT1 ISG15 APOA1 ZNF652 LEF1 CDC45 PLCXD1 PHTF2 SLC25A5 KRT19
PUF60 RELN MX1 SYT1 ITGAM MOAP1 MAGED2 AFP JUP ZDHHC11 ACTA2 SGMS1 CAPN3 BPHL BCHE LUM CDC25B SLC7A7 TOX3 PLEKHB1 SPINK1 PBK LY6E SOBP RSAD2
RASSF2 CD99 FGG IFI27 CHL1 NRN1 TRAF4 BCAM MFAP4 SUPV3L1 SYBU SNAP25 PRPH MTUS1 TPBG EYA2 ALOX5 AUTS2 MST1R ZFHX4 CD34 OAS3 ZFHX3 HNRNPL CLDN3
RPP38 BEX1 GPC3 LAMP5 OAT EMP2 HERC6 AEBP1 FGL1 ASS1 CASP2 P4HTM HNRNPF SKP2 CRIP1 RAPGEF5 HERC5 SRSF6 SLIT3 TIMM9 LGALS3BP EPB41L1 IGF2BP3 GAB2 STXBP6
COL15A1 GADD45B DNA2 AKAP12 IRF7 ISLR SGCE ECT2 DPT GRB7 HPGD FKBP9 HMGCS1 ADAM10 NFATC3 TRAPPC3 LYN PEG10 MX2 TSPAN8 COL11A1 GYG2 FGF1 ANK2 SSPN
KRT7 PNN SPRY2 PAFAH1B3 HS3ST1 TSPYL5 INHBB FCER2 COMP CYP4B1 MN1 ATAD2 PENK SH3YL1 ITGB1 GCH1 LYPLA1 IFI6 NUTF2 CALCA TP53I11 ADO LMO2 IFIT3 SLC12A2
RAD51AP1 MRPS30 PGK1 CEACAM5 AGAP1 ENPP2 STEAP1 ALDH1A2 F5 CHRNA3 APBB2 EPCAM HOXC6 PNMA2 FOLR1 ASRGL1 S100P MLF2 ZNF32 BMPR1A ORC6 THAP12 MAB21L1 UPK3B SPON1
ABHD11 ST3GAL5 MAB21L2 TJP3 RAB11FIP1 ADGRG2 THBS2 KLHL23 GSTA1 MXRA7 DCLRE1C AGTR1 SERPINA5 DLK1 RFC2 ASCL1 CPE SYNJ2BP MLPH CLDN7

Down-regulated or lower (249):
CXCL9, RAPGEF2, MET, KRT13, CCL19, NES, SLC4A1, PLAC8, ADM, BPGM, SLC14A1, AK1, CASP10, MAN2A1, FTH1, EIF5B, XPO7, CDKN1A, GCG, FKBP11, ADAM28, FOXG1, KRT6B, SLC1A4, MT1E,
CYP26A1, EMP3, CD59, NDNF, SLCO4A1, DSG3, SIK1, SPRR3, DUOX2, CXCL14, CLCA2, SOD2, RFTN1, DLD, VOPP1, SPTLC1, PGD, CTSZ, PPP2R5E, FCGBP, PRKACB, RAD23B, ERLIN2, S100A7, MT1H,
CD36, CLU, FXYD5, SLC22A4, CA12, ID1, RUNX3, RHCG, DSC3, CSF2RB, GYPA, HERPUD1, SLC7A1, HSD11B1, MT1HL1, ACADVL, WTAP, SPINK4, SFRP1, CPM, CDH13, DNASE1L3, CSRP1, LYZ, CRHBP,
HMBS, MMP7, WDR7, TNS3, KRT16, ELL2, JCHAIN, S100A10, IL13RA2, INSIG1, CCL18, IMPA2, CLIC3, IL11, KLF1, ATP8B4, TMPRSS11E, IFRD2, PRKAR2B, C1QB, TNFAIP3, IL32, CTSB, TSPAN5, TRPS1,
ALDH1A1, FLT3, IL27RA, THBS1, SDC2, KRT15, RELB, GPX3, MCTP1, IER3, OGFOD3, ADD2, VLDLR, ANXA1, PLPP1, SEH1L, ASH2L, SLC47A1, IVL, HMOX1, IDO1, FECH, FBN2, AHSP, ARMCX1,
PLIN2, OLFM4, SMPDL3A, IL7R, GYPC, GABARAPL1, SPINK2, ARG2, PLTP, KRT14, TFPI, PDZK1IP1, KRT17, CLEC2B, MAP7, CAP2, MGLL, GNA15, CPA3, LY6D, CDA, GBP2, CLCA4, GNG11, LEFTY1,
TMPRSS11D, AZU1, SPRR1B, SEL1L3, S100A8, PLA2G2A, NNMT, ADORA2B, SQSTM1, TNFRSF11B, CD38, DUSP4, TXNDC9, SERPINA3, TFR2, LXN, CLIC2, CAPG, UROD, SLC39A8, AREG, CLCA1, SLC7A11, ANPEP, CLTB,
SERPINB4, AKR1B10, NETO2, DSC2, NTRK2, ID3, SNCA, CREBL2, TPSB2, HDGF, BBOX1, CD163, GSTM3, SERPINB5, BHMT2, HBD, PKP1, TMEM45A, TRHDE, GALNT10, RPS4Y1, SLC2A1, VNN1, MT1G, KRT1,
SPRR1A, RTN4, LEPROT, CELF2, PSTPIP2, EIF1AY, LYPD3, KANK1, BASP1, PUS7, SLC16A1, SPART, STOM, FHL1, RASA1, PERP, TAL1, UXS1, KRT6A, SERPINE2, ESR1, VAMP8, SLAMF7, P3H2, LTF,
FABP4, AOC1, RAP2B, ADAMDEC1, CYTIP, RBPMS, TMEM176B, WIPI1, SOWAHC, RRBP1, TLR4, AOX1, CSGALNACT1, CYTL1, HMGCR, ACTC1, PMEPA1, KRT5, TAPBP, SLC7A5, MEF2C, PHACTR2, CA2, MINPP1

Set: SB-205384
